Organism: Mus musculus
Source: Enrichr library HDSigDB Mouse 2021
Set type: gene signatures collected for Huntington's disease research
Resource: https://www.hdinhd.org/

Genes (358):
Abcb8, Abcc8, Abcc9, Abhd5, Acads, Acsl6, Acss1, Acss2, Acvr2b, Acy3, Adamtsl4, Adcy6, Adprhl1, Akap1, Akap6, Akap7, Aldh4a1, Amigo2, Anapc16, Ank1, Ano10, Ap5s1, Apbb1, Apip, Aqp1,
Arhgap20, Arhgap24, Arhgef19, Art4, Art5, As3mt, Asb10, Asb13, Asb2, Ate1, Atg10, Atpaf2, Bag6, Bckdha, C1qtnf4, Cacfd1, Calcoco1, Camk2n1, Cbfa2t3, Ccdc117, Ccser2, Cd300lg, Cdh13, Cdkn1c, Cdnf,
Cds1, Cenpa, Cep112, Chpt1, Cisd1, Ckm, Cmtm8, Cnst, Cobll1, Cog6, Coro6, Cpeb3, Cryba4, Csde1, Ctnnal1, Cycs, Cyfip2, Cyp27a1, Cytl1, Dbt, Dcaf4, Dcakd, Dct, Ddo, Dele1,
Dennd3, Depp1, Dgat2, Dgcr6, Dhdh, Dnajb2, Dpy30, Drc8, Dtna, Dusp1, Dusp28, Echdc2, Egln1, Eif4a2, Entpd4, Entpd5, Epas1, Eps15l1, Esrrb, Etfdh, Ethe1, Fah, Fahd2a, Fam234a, Fam76a,
Fbxl22, Fbxo21, Fbxo44, Fitm1, Fkbp4, Flcn, Flt1, Flvcr2, Fmc1, Fmo1, Fndc5, Foxred1, Fsd2, Fxn, Gaa, Gab1, Gata2, Gatb, Gchfr, Ghr, Gmpr, Gna12, Gnb3, Gnpat, Gpt,
Grb14, Grsf1, Gstk1, Gtpbp2, Gucd1, Gzmm, H4c6, Haus8, Hcn2, Hdac11, Herpud1, Hjv, Hmgcs2, Hrc, Hsd17b11, Hspa12b, Hspd1, Htra1, Idh3a, Ift81, Igsf1, Il15, Ipmk, Isca1, Ivd,
Ivns1abp, Jam2, Kank3, Kcnip2, Kcnk3, Kcnv2, Kiz, Klf9, Klhdc1, Klhl21, Klhl24, Klhl38, Klk8, Kmt5a, Ldhd, Lgals6, Lims2, Lmtk2, Lrpprc, Lrrc10, Lrrc14b, Lrrc20, Lrrc39, Lrrc57, Lsmem1,
LTO1, Lynx1, Magix, Mapk14, Mapre2, Marchf6, Mat2b, Mavs, Mcc, Mcee, Mcf2l, Med16, Mff, Mfn2, Mgll, Mif4gd, Mkks, Mknk2, Mlxipl, Mmab, Mnmip1, Mov10l1, Mpv17, Mreg, Mrpl55,
Mrps25, Msrb2, Mtfp1, Mtor, Mus81, Mybpc3, Myh11, Myh7, Mylk3, Myot, Myrip, Myzap, Naa35, Nacc2, Ndufs2, Nhlrc1, Nipsnap2, Nme3, Nos3, Nqo1, Nrn1, Nub1, Nudt8, Nutf2, Ogdh,
Opa1, Oplah, Optn, Osbpl6, Oxld1, P2ry1, Pabpc4, Pacsin3, Paip2b, Pank1, Paqr9, Pcca, Pccb, Pcnt, Pcyt2, Pdk2, Pdp2, Perm1, Pex6, Pfkl, Pfkm, Pgap2, Pgm5, Pik3ip1, Pik3r1,
Pink1, Pithd1, Pitpnc1, Plin3, Plin4, Polr2j, Pomgnt2, Ppa2, Ppm1k, Ppm1l, Ppp1r13b, Prpf19, Prrc2b, Pskh1, Psma3, Ptp4a3, Pxmp2, Pygm, Rab3a, Rab5a, Ramp1, Rap1gap2, Rapgef4, Rbm38, Rbpms,
Rcan2, Rcsd1, Rdh14, Rdm1, Reep5, Reep6, Repin1, Retsat, Rgcc, Rhobtb2, Rhot2, Ric8b, Rilpl1, Rmnd1, Rom1, Rpl3l, Rps6ka2, Rsl24d1, Rtn2, Saraf, Schip1, Scn4b, Scube2, Selenbp1, Sesn1,
Sh3kbp1, Sirt2, Slc12a7, Slc22a1, Slc22a5, Slc25a11, Slc25a12, Slc25a26, Slc25a38, Slc25a47, Slc46a3, Smim8, Smtn, Snn, Snrk, Sorbs1, Sox7, Spg7, Spryd7, Spsb1, Srl, Sspn, Stradb, Suds3, Sult1a1,
Syngr1, Tac1, Tango2, Tbc1d10c, Tcea3, Tcf15, Tecr, Tef, Timm21, Timp4, Tmc7, Tmed4, Tmem141, Tmem143, Tmem204, Tmem42, Tmem82, Tmod4, Tmprss13, Tnni3k, Tnnt1, Tsc22d3, Ttc17, Ttll1, Txlnb,
Ube2b, Ube3b, Ulk2, Uqcc1, Vldlr, Wbp11, Wbp1l, Zfyve21

Gene set: Down-regulated Genes In The Heart Of Dox Treated FRDAkd Vs WT Mice At 16 Wk GSE98790
Study: GSE98790
